BRD-K67868012_PI-103_SKBR3_3_h_0.04_um
Homo sapiens, Harmonizome dataset LINCS L1000 CMAP Signatures of Differentially Expressed Genes for Small Molecules

Set type: small molecule perturbation
Association: gene-small molecule associations by differential expression of gene following small molecule perturbation
Measurement: gene expression by L1000 assay

Increased expression (74):
RBM47, CD151, GAL, CLDN4, C5AR1, BCL6, FBXO11, PLIN2, CD55, APOD, G0S2, CDKN2C, PLA2G2A, TFAP2B, KRT18, HOXC10, CLDN3, RPL37A, CRABP2, TPD52L1, SCGB2A2, SRD5A1, PXDN, SMCO4, POLR2L,
KRT14, IFITM3, DST, CRISPLD2, SIRT3, TFPI2, ALOX5, LAMB1, GPER1, HOXA10, VAT1, MET, IGFBP4, RGS13, TALDO1, PEG10, MRPL23, MAP4K4, TES, CEMIP, CD14, ARG2, ADD3, CXCL12, TACSTD2,
DSC2, LGALS3BP, IFITM1, KIF14, XIST, DCN, CDH1, PCNA, RGCC, WEE1, MME, TUBB, MARCKSL1, IGHM, 1060P11.3, NBL1, FAS, TMEM41B, IFITM2, PTGS2, CD24, CDKN1C, STS, PCOLCE

Decreased expression (55):
ACKR3, AKR1C3, AMIGO2, ANXA4, BEX1, CALB1, CCND2, CRIM1, CYCS, DDX3Y, DUSP3, DUSP5, EIF1AY, ELF4, EMP1, ENC1, FGFR3, FHL2, GATA6, GATM, GUCY1A1, HBD, HIGD1A, HOPX, HOXA5,
IRF1, JADE2, KDM5D, MAPK6, MTCL1, NRCAM, PDLIM3, PLAC8, PLAT, PLN, PLOD2, PRKCB, PSMD10, REEP1, RPS4Y1, RUNX3, SLC4A4, SLC6A8, SNAP25, SNCA, SPINK1, SRC, TKTL1, TMEM47, TNS1,
TOX3, TRIB2, TSPAN8, VIM, YTHDF1
